# trimipramine

Organism: Homo sapiens
Source: DSigDB
Evidence: expression signature from Connectivity Map microarrays

Down in HL60 cells (1):
- ADCY8 (adenylate cyclase 8)

Up in HL60 cells (3):
PTP4A1, STK16, HIPK3

Up in MCF7 cells (20):
ATF3, DUSP1, EGR1, FOS, GDF15, H2AC7, H3C1, H3C10, H3C11, H3C12, H3C2, H3C3, H3C4, H3C6, H3C7, H3C8, JUN, MAFF, PPP1R15A, TNFAIP3

Down in PC3 cells (2):
- PLPP3 (phospholipid phosphatase 3)
- SRSF7 (serine and arginine rich splicing factor 7)

Up in PC3 cells (54):
AMIGO2, ASNS, ATF3, CBLB, CCNG2, CD55, CDKN1A, CEBPG, CHAC1, CREB3L2, CTH, CXCL8, DDIT3, DDIT4, DNAJB9, DNAJC3, DUSP5, EIF2AK3, FICD, GABARAPL1, GABARAPL3, GDF15, GFPT1, HBP1, HDAC9,
HERPUD1, HMOX1, HSPA5, HYOU1, IL33R, IL6, KCNK1, KLHL24, MIR612, NEAT1, NIBAN1, NUPR1, PNRC1, PTGS2, PTX3, RGS4, RNASE4, SDF2L1, SEL1L, SLC3A2, SLC7A11, SQSTM1, STC2, TMEM50B, TRIB3,
TSPYL2, WIPI1, XBP1, ZNF165
